Organism: Homo sapiens
Source: Enrichr library LINCS L1000 Chem Pert
Set type: genes differentially expressed after treatment with a drug or compound
Resource: https://clue.io/

Up-regulated or higher (46):
- ABHD6 (abhydrolase domain containing 6, acylglycerol lipase)
- ADAMTS13 (ADAM metallopeptidase with thrombospondin type 1 motif 13)
- ADGRE5 (adhesion G protein-coupled receptor E5)
- ADH5 (alcohol dehydrogenase 5 (class III), chi polypeptide)
- AKAP8L (A-kinase anchoring protein 8 like)
- AKR7A3 (aldo-keto reductase family 7 member A3)
- AKT1 (AKT serine/threonine kinase 1)
- AKTIP (AKT interacting protein)
- ALDH18A1 (aldehyde dehydrogenase 18 family member A1)
- ALDH3A2 (aldehyde dehydrogenase 3 family member A2)
- AOX1 (aldehyde oxidase 1)
- APMAP (adipocyte plasma membrane associated protein)
- APOE (apolipoprotein E)
- ARID1A (AT-rich interaction domain 1A)
- ATP2B2 (ATPase plasma membrane Ca2+ transporting 2)
- AURKA (aurora kinase A)
- BCKDK (branched chain keto acid dehydrogenase kinase)
- CDKN2D (cyclin dependent kinase inhibitor 2D)
- CENPM (centromere protein M)
- CGREF1 (cell growth regulator with EF-hand domain 1)
- COL1A1 (collagen type I alpha 1 chain)
- COMMD4 (COMM domain containing 4)
- CRIPT (CXXC repeat containing interactor of PDZ3 domain)
- EAF2 (ELL associated factor 2)
- EID1 (EP300 interacting inhibitor of differentiation 1)
- ENTPD4 (ectonucleoside triphosphate diphosphohydrolase 4)
- ETHE1 (ETHE1 persulfide dioxygenase)
- FDFT1 (farnesyl-diphosphate farnesyltransferase 1)
- FGA (fibrinogen alpha chain)
- FMO2 (flavin containing dimethylaniline monoxygenase 2)
- GAR1 (GAR1 ribonucleoprotein)
- GYS1 (glycogen synthase 1)
- HLA-DRA (major histocompatibility complex, class II, DR alpha)
- HSPA13 (heat shock protein family A (Hsp70) member 13)
- IGF2R (insulin like growth factor 2 receptor)
- KCNK7 (potassium two pore domain channel subfamily K member 7)
- NSG1 (neuronal vesicle trafficking associated 1)
- PMM2 (phosphomannomutase 2)
- PTK2B (protein tyrosine kinase 2 beta)
- RAC2 (Rac family small GTPase 2)
- RPL39L (ribosomal protein L39 like)
- SPACA9 (sperm acrosome associated 9)
- STX1A (syntaxin 1A)
- SYNGR3 (synaptogyrin 3)
- TMCO1 (transmembrane and coiled-coil domains 1)
- TP53BP1 (tumor protein p53 binding protein 1)

Down-regulated or lower (25):
- ACKR1 (atypical chemokine receptor 1 (Duffy blood group))
- ALDH7A1 (aldehyde dehydrogenase 7 family member A1)
- APOOL (apolipoprotein O like)
- ARFRP1 (ARF related protein 1)
- ARHGAP12 (Rho GTPase activating protein 12)
- ATP6V0A1 (ATPase H+ transporting V0 subunit a1)
- ATRX (ATRX chromatin remodeler)
- AURKA (aurora kinase A)
- CALU (calumenin)
- CDK10 (cyclin dependent kinase 10)
- CEP57 (centrosomal protein 57)
- CYP2A7 (cytochrome P450 family 2 subfamily A member 7)
- DNMT1 (DNA methyltransferase 1)
- E2F1 (E2F transcription factor 1)
- ECEL1 (endothelin converting enzyme like 1)
- HNRNPA3 (heterogeneous nuclear ribonucleoprotein A3)
- KLHL9 (kelch like family member 9)
- NOX4 (NADPH oxidase 4)
- NPHS1 (NPHS1 adhesion molecule, nephrin)
- NPHS2 (NPHS2 stomatin family member, podocin)
- OAT (ornithine aminotransferase)
- PDK3 (pyruvate dehydrogenase kinase 3)
- SFRP1 (secreted frizzled related protein 1)
- TESK1 (testis associated actin remodelling kinase 1)
- TM4SF1 (transmembrane 4 L six family member 1)

Gene list: CPC014 SKB 24H-gr-109-10.0
